Organism: Homo sapiens
Source: Enrichr library HDSigDB Human 2021
Set type: gene signatures collected for Huntington's disease research
Resource: https://www.hdinhd.org/

Genes (54):
- H2BC10 (H2B clustered histone 10)
- H4C8 (H4 clustered histone 8)
- GASK1B (golgi associated kinase 1B)
- H3C14 (H3 clustered histone 14)
- H2BC6 (H2B clustered histone 6)
- CASKIN1 (CASK interacting protein 1)
- H4C4 (H4 clustered histone 4)
- H4C2 (H4 clustered histone 2)
- RAB3C (RAB3C, member RAS oncogene family)
- TRIM17 (tripartite motif containing 17)
- H2BC21 (H2B clustered histone 21)
- H4C12 (H4 clustered histone 12)
- H4C11 (H4 clustered histone 11)
- RASGEF1C (RasGEF domain family member 1C)
- H2BC13 (H2B clustered histone 13)
- GNB4 (G protein subunit beta 4)
- H4C1 (H4 clustered histone 1)
- H2BC7 (H2B clustered histone 7)
- DUSP14 (dual specificity phosphatase 14)
- H4C5 (H4 clustered histone 5)
- LORICRIN (loricrin cornified envelope precursor protein)
- FAM43A (family with sequence similarity 43 member A)
- CHMP1B (charged multivesicular body protein 1B)
- NNAT (neuronatin)
- SEMA3E (semaphorin 3E)
- H3C13 (H3 clustered histone 13)
- H2BC5 (H2B clustered histone 5)
- TNNT2 (troponin T2, cardiac type)
- SYT9 (synaptotagmin 9)
- H4C6 (H4 clustered histone 6)
- DGAT2 (diacylglycerol O-acyltransferase 2)
- PDYN (prodynorphin)
- H4C13 (H4 clustered histone 13)
- CLSPN (claspin)
- H4C14 (H4 clustered histone 14)
- H4C15 (H4 clustered histone 15)
- COCH (cochlin)
- FST (follistatin)
- AGO4 (argonaute RISC component 4)
- H3C2 (H3 clustered histone 2)
- KCNS2 (potassium voltage-gated channel modifier subfamily S member 2)
- H2BC8 (H2B clustered histone 8)
- H2BC11 (H2B clustered histone 11)
- H4C16 (H4 histone 16)
- H3C15 (H3 clustered histone 15)
- H2BC4 (H2B clustered histone 4)
- H4C3 (H4 clustered histone 3)
- OTOF (otoferlin)
- TMEM41A (transmembrane protein 41A)
- CPNE2 (copine 2)
- NEU2 (neuraminidase 2)
- SLC7A8 (solute carrier family 7 member 8)
- H4C9 (H4 clustered histone 9)
- PTPRVP (protein tyrosine phosphatase receptor type V, pseudogene)

Set: Striatal Expression In Vehicle Treated PDE10A KO Mice Vs WT Mice GSE40377
Study: GSE40377
